Organism: Mus musculus
Source: Enrichr library RummaGEO DrugPerturbations 2025
Set type: genes differentially expressed after treatment with a drug or compound
Resource: https://rummageo.com/

Up-regulated or higher (354):
A1cf Aasdhppt Abcb10 Acbd5 Acsl1 Acsm1 Adamts7 Adipor2 Adrb3 Aif1 Akt2 Aldh8a1 Amacr Ankrd46 Ano9 Anpep Aplf Arap1 Arb2a Arhgap6 Armc2 Asap3 Atox1 Atp6v1g2 Aup1
Aurkaip1 B3galnt2 Baat Bank1 Banp Bcr Bloc1s5 Brd3 Bri3bp Btbd6 C1ql3 C1rl Cables2 Cacfd1 Cant1 Cby1 Ccdc85c Ccr3 Cd99l2 Cdc14b Cdc42ep4 Cdc50b Cdh15 Cdin1 Cdk2ap2
Cdpf1 Cep15 Cep55 CES3 Chac2 Cnot8 Cog4 Cog5 Cops7a Coq9 Cpped1 Csk Ctc1 Ctdsp1 Ctsc Cxcl12 Cyb5d2 Cpn1 Cyp2u1 Dclk3 Dcun1d2 Ddo Dennd2d Deptor Derl2
Dhdh Dixdc1 Dnaaf9 Dnajc1 Dnajc22 Dnajc28 Dnase2b Dolk Dsg2 Dusp12 Efhc1 Efna3 Eif4ebp2 Elovl1 Epb41l4b Ephb4 Erg28 Erlin2 Etfbkmt Faah Fam114a1 Fam149a Fam20c Fam234a Fam3a
Fbxl19 Fbxo3 Fcrl2 Fdft1 Fgfr2 Fign Flad1 Fmo1 Foxa2 Frem3 Galm Galnt4 Gmcl1 Gmppb Gmpr2 Grb7 Grhl3 Gstz1 Gtf2h4 Haao Hao2 Hes6 Hexim2 Hikeshi Hyal2
Ido2 Ift46 Ift52 Igfals Igip Ikbke Il36g Ilk Impa1 Inhba Inpp5e Irf2bp1 Irf3 Kank2 Kbtbd4 Kcnmb2 Kctd7 Klhdc7a Klhl5 Knop1 Kxd1 Lgr5 Lin37 Lipa Lrit1
Lrrc17 Lsm10 Lsm2 Luc7l3 Magee1 Magix Mettl17 Mettl4 Mettl8 Mfhas1 Mgme1 Mid1ip1 Mitd1 Mmd Mov10 Mrm2 Mrpl22 Mrpl40 Mrpl44 Mrpl49 Mrpl50 Mrps27 Msl1 Mtap Mtfp1
Mtrfr Myl6b Mypop N4bp3 Nacc2 Ncbp2 Nectin2 Nectin3 Ngrn Nhsl3 Nit1 Nkap Nprl2 Nr1h3 Nr2f2 Ntn3 Nudt16l1 Nudt2 Nudt22 Nudt7 Ocel1 Ocln Olfml1 Opa3 Ost4
Oxld1 Pacsin3 Paox Parp16 Pars2 Pbx2 Pcmtd2 Pdia5 Pdzk1ip1 Phex Pias3 Pigq Pigu Pigv Pik3c2b Pik3r2 Pja1 Pld3 Pmvk Pold2 Ppil1 Ppm1k Ppt2 Prkd3 Proser3
Ptcd2 Ptgr3 Ptrh2 Pura Pycr3 Rab1b Rab3a Ranbp3l Rassf6 Rassf7 Rbbp4 Rcbtb2 Repin1 Rilp Rmnd1 Rnf135 Rnf152 Rnf181 Rnpep Rps6ka1 Rpusd4 Rtp3 Rtp4 Rufy1 Samd8
Sc5d Scamp4 Scly Scnn1a Sec14l2 Sec22a Sephs1 Serping1 Sfxn5 Sh2d4a Sh3bp5 Sh3bp5l Shmt2 Sirpa Sirt3 Six5 Slc1a1 Slc25a1 Slc25a23 Slc26a1 Slc26a8 Slc29a1 Slc33a1 Slc35c1 SLC35E2B
Slc38a7 Slc6a13 Slc6a6 Smarcal1 Snrnp35 Srd5a2 Ssh1 St13 St6gal1 Sucnr1 Svip Sycp1 Syngr2 Syvn1 Szrd1 Tagln2 Tapbpl Tars2 Tbc1d13 Tbkbp1 Tcaim Tecr Tfpi2 Thap2 Thnsl1
Thnsl2 Thyn1 Timcc Tm7sf3 Tmem126b Tmem127 Tmem143 Tmem179b Tmem184a Tmem25 Tmem39b Tmem94 Tpra1 Tprkb Traf4 Trhde Trim56 Triobp Trit1 Trmt1l Ttc21b Ttc9c Tube1 Tufm Twnk
Txlnb Tysnd1 Ubqln4 Umps Unc93b1 Usp21 Vamp5 Vma12 Vma21 Vmo1 Vps52 Wbp1 Wdtc1 Wnt5b Xkr8 Xtbd1 YAE1 Zbtb40 Zdhhc18 Zdhhc6 Zdhhc9 Zer1 Zfp219 Zfp467 Zfp524
Zfp661 Zkscan7 ZNF358 ZNF444

Down-regulated or lower (619):
Map3k2, Ubap1, Xpo6, Kpna1, Nktr, Cdc45, Ddx28, Hic2, Flt1, Col6a1, Uri1, Slc25a22, Btg2, Smg1, Flvcr1, Casz1, Star, Zscan25, Lnpk, Impact, Epc2, Rffl, Serinc4, Mat2a, Mospd1,
Gprc5d, Pdhb, Heg1, Tmem161b, Rps27a, Ints7, Retreg1, Atg12, Tnfrsf12a, Arl4a, Thumpd2, Nucleolin, Plin5, Slc2a1, Map7, Trp53inp1, Kdelr2, Foxj3, Aff1, Crcp, Atp1b1, Ddx21, Slc12a2, Abl2, Gnl3,
Csgalnact2, Ccnk, Usp15, Dgke, Zfand2a, Fam107b, Tcp11l2, Rrp12, Tdg, Wdr37, Abi1, Cd300lf, Uba2, Lemd3, Adarb1, Nfx1, Kif5b, Gigyf1, Taf5l, Slc25a25, Smad1, Fbxo34, Rnmt, Ctsl, Txnrd1,
Mok, Rlim, Arl2bp, Rcc1, Pabpc4, Nt5c2, Ccdc86, Zfand5, Bzw2, Lrrc75a, Asprv1, Heca, Tnfrsf1a, Thoc1, Tns2, Hspb8, Trim67, Aff4, Ccdc88c, ZNF644, Psd, Efhb, Cidec, Cilp2, Zfp36l2,
Zbtb10, Vstm4, Zfp410, Acap2, Ctdp1, Rcn2, Golga5, Dusp10, Pspc1, Tcerg1, Dnajb4, Stmn1, Brwd1, Cblb, Cep85l, Tox4, Daam2, Spire2, Ncbp1, Epha2, Chd2, Zfp451, Siral2, Utp18, Hnrnpa1,
Lrrc8c, Tmem68, Cic, Mtnr1b, Serinc3, Psmd9, Reep3, Zfp518a, Ddx3x, Tbce, Camk2a, Lmbrd1, Sfpq, Pyroxd1, Ppp2r2d, Ano6, Lysmd3, Pik3ip1, Slc37a1, Atg2a, Dcbld1, Rrp15, Mdm2, Slc44a2, POM121C,
Hyal3, Fabp4, Tatdn2, Tchh, Baiap2l1, Igsf11, Atf3, Eprs1, Cep192, Mark3, Rrs1, Npm2, Ankrd44, Ddit3, Fam117b, Prdm4, Tmem87b, Cab39, Uap1l1, Larp4, Rsl1d1, Srsf11, Heatr1, Mideas, Thbd,
Tank, Fdxacb1, Grb2, Sprtn, ZNF623, Lamtor3, Scin, Ptk2, Pdp2, Tceal5, Cers4, Gja1, Prss12, Ccn1, Hspb1, Klhl12, Matn4, Mybl1, Arl8a, Myo1e, Tiparp, Ccnyl1, Catip, Pdgfra, Rnd3,
Dhx9, Tgfbr1, Vwa5b2, Synm, Chd7, Btc, Cs, Hspa2, Pdss1, Dusp16, Afg2b, Krr1, Myo1g, Rap1b, Klhl29, Gna13, Herpud2, Slc1a4, Timp3, Gpat3, Kif21b, Tshr, Ctnnal1, Esco1, Csrnp1,
Apbb3, Clcn5, Rnps1, Ptpn23, Brd4, Eif4e, Gadd45b, Acer2, Marchf7, Rbm15, Dusp8, Imp4, Jmjd1c, Sun1, Col12a1, Matr3, Sf1, Cdkn1a, Usp14, Pgm1, Spata6, Utp14a, Il20rb, Tmem132d, Troap,
Grb10, Ppp2r2a, Mier3, Ttc1, Got1, Tma16, Sik1, Srgn, Maff, Utp15, Itgb3, Elovl4, Eif3a, Usp38, Dnal1, Chpf2, Aebp2, Fus, Sp8, Zbtb25, Rhob, Rrp1b, Snip1, Adamts15, Junb,
Chuk, Zbtb21, Arih2, Alkbh8, Bcl3, Rab6a, Eid3, Rangap1, Picalm, Wdr43, Slc24a1, Bzw1, Med13l, Srsf4, Gdf10, Frmd6, Rab37, Eaf1, Klf3, Sgk1, Itpkc, Srsf5, Ptbp2, Trmt61a, Atp6v1h,
Zc3h12b, Mettl24, Kif21a, Chst15, Eml5, Ildr1, Lmo4, Tnfrsf1b, Epc1, Ercc5, Rybp, Cd68, Dyrk1a, Nt5dc3, Rell1, Gss, Poln, Utp4, Mtmr12, Hspa5, Ddx20, Trmt6, Slc12a4, Senp2, Il17ra,
Col20a1, Ist1, Atp9b, Mapkapk2, Nom1, Tbrg4, Nfrkb, Suco, Ppp1r15a, Champ1, Map3k14, Epas1, Ifrd1, Thrap3, Gnl2, Rab5a, Gxylt1, Plk3, Pcnt, Cdk17, Adgrg1, Hecw2, Slc43a3, Haus8, Mms19,
Ube2d3, Rnf103, Eea1, Ythdc1, Ints15, Dync1li1, Usp49, Wnt10a, Smarca5, Mtfr2, Skil, Errfi1, Son, Specc1, Sqstm1, Rsrc2, Kdm3a, Usp33, Hectd2, Slc25a36, Tcfl5, Ino80, Socs7, Nin, Nup50,
Fosl2, Zbtb11, Rhpn2, Slc35a4, Mef2d, Gadd45a, Zfp280c, Pafah1b1, Ddx18, Rab27a, Rora, Erp27, Slc22a5, Elk1, Ampd1, Prpf39, Limk2, Klf6, Iffo2, Smim31, Srrm4, Hmox2, Tat, Tuba1c, Itsn2,
H3-3B, Map1lc3b, Msantd7, Rps6ka5, Wtip, Eif5, Abtb3, Sfswap, Myom1, Stk17b, 2900026A02Rik, Reps1, Adora1, Ttc21a, Bag5, Slc30a1, Myc, Ccdc120, Pdk4, Ano2, Kat6b, Ppp2ca, Ing3, Spag9, Ankrd11,
Rras2, Gan, Hnrnpab, Pik3ap1, Kdm5a, Rnf20, Prmt6, Sec24a, Napb, Hspa9, Enc1, L1cam, Oga, Abcg4, Ulk1, Orc2, Midn, Tmf1, Rasgef1c, Rnf149, Vps18, Jun, Plekhm2, Zfp703, Fbxl3,
Zfp746, Lin7b, Alkbh1, Tollip, Grhl1, Slc25a33, Vmp1, Acvr1b, Areg, Nop14, Malt1, Galnt15, Usp20, Slc26a1, Paxip1, Ppp4r4, Sun2, Slc38a2, Rexo1, Aox1, Opn3, Rcan1, Ddx27, Igfbp1, MORC2,
Ddit4, Nnmt, Suz12, Mapk6, Slc25a51, Pim1, Gtf2a2, Rapgef5, Agfg1, Ptpn21, Ell, Ets2, Hnrnph2, Shb, Atp1b3, Fst, Fchsd1, Rcl1, Wnt6, Tanc1, Anln, Fosb, Acin1, Fer1l6, Exoc5,
Pcdh9, Fbxw2, Arid5a, Sertad2, Chd1, Fzd6, Foxn2, Dgkh, Hexim1, Traf6, Kdm4a, Ppp3r1, Sdad1, Dnttip2, Mamld1, Slc41a3, Aqp7, Zdhhc17, Btg3, Rraga, Ppp4r2, Arf6, Gata6, Pde12, Ncdn,
Gdf15, Cln8, Cyyr1, Lepr, Mios, Slc45a4, Ddx52, ZNF408, Bclaf1, Lcn2, Pcsk1, Plekho1, Tmprss2, Zmiz1, Nudt4, Map3k5, Atp8b3, Hip1r, Ino80d, Smtnl2, Ndfip2, Bcl2l11, Cpsf7, Tbc1d15, Lysmd2,
Rel, Unk, Glyr1, Becn1, Myrip, Hif1a, Slc4a7, Epb41, Plekhg5, Phactr1, Tacc2, Trem1, Adgrf5, Zfx, Ewsr1, Cntrl, Srxn1, Cramp1, Mafk, Heatr9, Slc39a14, ZNF777, Tbk1, Mtbp, Tsc22d2,
Sp3, Inpp5k, Tc2n, Cog3, Cdc42ep1, Sh2d5, Trub2, Synpo, Lyset, Urb1, Zfp36, Rnf38, Bsdc1, Zfp655, Mnt, Usp7, Hmox1, Dhx38, Rhou, Atl2, Gpt2, Dot1l, Ptp4a1, Sesn2, Nptx2,
Srsf3, Ell2, Ccno, Kansl2, Cd14, Erf, Etf1, Eppk1, Sanbr, Ackr3, Galnt2, Kcnc3, Cldn14, Adcy1, Pgam5, Lta, Bmp2k, Armcx5, Tas1r2

Gene list: GSE169155 5 V 2 ACETAMINOPHEN MOUSE
Study: GSE169155
